Gene list: BRD-K41593073
Species: Homo sapiens
Database: Harmonizome dataset LINCS L1000 CMAP Chemical Perturbation Consensus Signatures
Set type: small molecule perturbation
Association: gene-small molecule associations by differential expression of gene following small molecule perturbation
Measurement: gene expression by L1000 assay

Increased expression (4):
- RBKS (ribokinase)
- NFATC3 (nuclear factor of activated T cells 3)
- TM4SF20 (transmembrane 4 L six family member 20)
- CD209 (CD209 molecule)

Decreased expression (5):
- PGAM1 (phosphoglycerate mutase 1)
- NOX1 (NADPH oxidase 1)
- EPHB2 (EPH receptor B2)
- UPK2 (uroplakin 2)
- TDRD3 (tudor domain containing 3)
